Organism: Homo sapiens
Source: Enrichr library RNAseq Automatic GEO Signatures Human
Set type: genes differentially expressed between conditions of a GEO RNA-seq study

Up-regulated or higher (250):
MT-ND1 PDLIM7 PRRC2A CUL7 RHOB COL5A1 DBN1 MAZ CYBA COL1A1 VAT1 FTL MYO1C SCAMP4 EHD1 SERPINH1 PPDPF G6PD MMP24 HSPG2 TLN1 MT-CO3 RAB43 NCOR2 BIN1
FSCN1 RUSC2 SPATA20 MCM5 ARFGAP1 BCL2L1 TKT RPL8 AP2M1 FSTL3 TRIM28 NME3 TGFB1I1 LOXL1 SNTA1 PKN1 AHCY BAG6 RPS2P5 MDGA1 TSC2 OBSL1 LRP10 RPL18 GNB2
THY1 PALM FASN ARHGAP23 KRT18 PPP1CA ACTB FLNA ITPR3 EXOC7 TUBA1B GPX4 PDGFRB PNPLA6 UCP2 RNH1 RTEL1 LDLR PLCG1 HSPB1 MT-CO1 SLC25A1 LRP1 GNAI2 IGFBP4
SREBF1 EEF2 DAPK3 HELZ2 CCND3 HMG20B IL17RC SBF1 MXRA8 PLXNA1 AKT1 IER3 TP53I13 CDT1 FOXD1 SKIC2 SLC35B2 PKM SDC3 CPNE1 THBS1 LLGL1 ZC3H7B TK1 RPL18A
GSDMD SLC25A6 EEF1A2 SLC2A4RG GPC1 LAMB2 TMEM259 VASN PCYT2 CAD SREBF2 FLNC GRINA ZYX MTSS2 BTBD2 AJUBA ARAP1 SLC7A5 EPHA2 DYSF RPL10 BGN NHSL3 MYBL2
DYNC2I2 CORO1B TUBB LMCD1 RPS10 TNFAIP2 EFEMP2 RPLP0 NDST1 CHTF18 PLD3 BCAM CTSD KRT7 FAAP100 NOTCH3 CRISPLD2 PFKL BCAR1 ATG2A CNN2 LIF USP11 LSS MFGE8
PTK7 SEPTIN9 MCM2 EEF1G PLEC SQSTM1 CLCN7 TP53 SACK1H CPSF1 KRT80 APBB1 GRN DHCR7 GPS1 CARD10 CYBC1 INPPL1 MT-ND5 TRIOBP L1CAM SIPA1 GSTP1 RPL28 ERCC2
TUBA1A PFN1 MAF1 PNPLA2 EHD2 MIDN CSNK1D RPL13A CDC42EP1 DDR1 AIF1L FTH1 CAVIN1 SHMT2 RPL15 VPS51 EPN1 RPS5 ERBB2 LASP1 CSNK1G2 MED16 COL1A2 HM13 ADAMTSL4
JUND RAB34 ACTG1 STK25 CDKN1A SGSM2 NPLOC4 SLC4A2 MT-CO2 UQCRC1 SCAF1 TPI1 GALK1 EPS8L2 PLXNB2 LMF2 DHCR24 SHMT1 BSG RPL7A GAPDH PHLDB1 LOXL2 TUFM CD151
FLNB CAPN1 ARHGEF40 MYRF POLR2A LMNA RPS2 LZTS2 PIEZO1 MYL9 PITPNM1 FADS2 ACTN4 APH1A ARHGEF17 ALDOA AGRN BOK E2F1 RECQL4 PTOV1 PDLIM2 NAB2 H1-10 TP53INP2

Down-regulated or lower (250):
ABCE1, AC013461.1, ACSL4, ACTR2, ACTR3, ADAM9, ADAMTS1, ALCAM, ANLN, ANXA1, ANXA2, API5, ARHGAP11A, ARL6IP1, ASPH, ATAD2, BCAT1, BCLAF1, BNIP3L, BTF3, BUB1, BUB1B, BUB3, BZW1, C11orf58,
CALD1, CALM1, CALM2, CALU, CAND1, CANX, CAPRIN1, CAPZA1, CAV1, CBX1, CBX3, CCND1, CCT5, CCT6A, CCT8, CD59, CDC27, CDC5L, CDK1, CDK6, CDV3, CEP55, CHORDC1, CKAP5, CLIC4,
CLTC, CNBP, CNN3, COPB1, COPB2, CORO1C, CPD, CSDE1, CSE1L, CTNNAL1, CYCS, DCBLD2, DDX1, DDX18, DDX21, DDX3X, DEK, DHX15, DHX9, DNAJA1, DNAJC10, ECT2, EEF1A1, EIF2S1, EIF2S2,
EIF3A, EIF3E, EIF3H, EIF4E, EIF4G2, EIF5, EPRS1, ERBIN, FANCI, FSTL1, FXR1, G3BP1, G3BP2, GLIPR1, GLO1, GMFB, GNAI3, GNG12, H2AZ1, H3-3B, HAT1, HECTD1, HMGB1, HMGB2, HNRNPA1,
HNRNPA2B1, HNRNPA3, HNRNPH1, HNRNPR, HNRNPU, HSP90AA1, HSP90B1, HSPA4, HSPA5, HSPA8, HSPA9, HSPD1, HSPH1, IPO5, IPO7, IQGAP1, ITGB1, KIF11, KIF5B, KPNA2, KPNB1, KTN1, LARS1, LDHA, LDHB,
LIMA1, LMAN1, MAPRE1, MATR3, MBNL1, MET, MKI67, MTREX, MYH10, MYL12B, MYO1B, NAA50, NACA, NAP1L1, NCAPG, NCKAP1, NIN, NPM1, NUCKS1, NUCLEOLIN, NUP107, NUSAP1, OSBPL8, P4HA1, PAICS,
PAPOLA, PDIA3, PICALM, PJA2, PLCB4, PLOD2, PLS3, PPIA, PPP1CB, PRC1, PRELID3B, PRKDC, PRPF40A, PRRC2C, PSMA4, PSMC1, PSMC6, PSMD1, PSME4, PTGES3, PTPN11, RAB3GAP1, RAD21, RAI14, RANBP2,
RAP1B, RARS1, RBPJ, RCN1, RPL11, RPL22, RPL26, RPL36A, RPL5, RPL6, RPL7, RPS23, RPS24, RPS25, RPS27A, RPS4X, RPS6, RPS7, RRM1, RSL1D1, SACS, SEPTIN11, SEPTIN2, SEPTIN7, SERBP1,
SERINC1, SET, SF3B1, SLC38A2, SMC2, SMC4, SMS, SMURF2, SRP9, SRSF3, SSR1, SSR3, STT3B, SUMO1, SUPT16H, SYNCRIP, TAOK1, TARS1, TCEA1, TCP1, TEAD1, TFRC, TM9SF3, TMED2, TMEM123,
TMSB4X, TNPO1, TOP1, TOP2A, TOP2B, TPM1, TPM4, TPX2, TRIP12, TTC3, TWF1, TXNRD1, UAP1, UBQLN1, UBR5, USP1, USP34, USP9X, VPS35, XPO1, XPOT, XRCC5, YWHAQ, YWHAZ, ZBTB38

Gene set: Hmc3 Ketamine 2R6R-Hnk 2S6S-Hnk GSE134782 7
Study: GSE134782
